Organism: Homo sapiens
Source: CM4AI KOLF21J CRISPRi Gene Perturbation Atlas, Harmonizome

Up-regulated genes (195):
COL9A2, NUAK1, ADAM20, GPR155, UCN, SPI1, ZNF254, SHC4, ASMT, RAET1E, MDFIC2, APOL6, ALG10B, FABP3, LMO2, SLC22A11, ACP4, PCARE, SLC18A3, PCDHGC4, PAGE4, KIF4A, ZNF449, GPS2, LPA,
GFAP, TPTE, FAM209A, SORCS3, MOGAT3, APOBEC3H, PPM1M, HES2, ZNF688, CACNG3, STK31, APOA1, SPINT3, GASK1B, FHIP1B, HCRTR2, SERPINA5, CXCL14, TNFRSF9, PFN4, TDRD1, MSRB3, RBM20, ADRB2, UCP3,
PTGER1, MAMDC4, GGT6, CCNB3, IGSF21, SLC16A6, ANKRD65, INHBB, EPCIP, GAD1, PAX2, NOTCH2NLB, INSYN2B, HS1BP3, DERPC, AKR1D1, C2CD4B, SLC34A1, RSAD2, ABLIM1, CASP7, GATD1, RNF39, DUSP26, AGT,
ETV5, HCRT, PPP1R14C, SLC22A2, OR2AT4, ADRA1A, LOC107986837, LPAR5, OLIG3, DUSP8, CST1, PCDHGB3, JCHAIN, ZPLD1, ADGRG7, MNMIP1, MGAM2, PSMC6, RNF148, CRYZ, BNC1, TTLL2, IMPG2, PRR15L, PRRG3,
GALNTL5, PRELP, SYNDIG1L, ICAM5, DHX30, ADRB3, GCNT3, CXCR2, ANAPC2, PUF60, PATE4, LPO, IL17D, ZNF680, CCDC78, CMPK1, ABHD3, NSMCE1, GAL3ST2, LY6L, CNTN5, MST1R, GTSF1, PALS1, TMPPE,
RTP1, NNMT, RGS9BP, GPR78, HOGA1, COL8A2, INHA, CCR6, AMIGO1, SLC4A1, BDKRB2, PROC, SLC25A41, GRAP2, ACTRT1, GCSAM, RAMACL, DYNAP, LCP1, PIWIL2, PHACTR3, GALR3, TEX14, LTB, EIF3CL,
SLC23A3, COMP, DUSP29, RFX4, FAM240C, SLC9C2, GMNC, PSORS1C2, ERFL, NTRK1, WNT8A, CD53, MIF, TSGA10IP, AKR7A3, RASL11A, CLEC18C, EHF, CFAP74, CLEC19A, RPAP2, PRPH2, DND1, KCNA7, CNTF,
CRB1, PCDHAC2, GPATCH3, GUCY1A1, IL27RA, ANKS4B, FOXD1, MZB1, OR10A2, TDRD6, EMX1, RGPD3, KCNT1, RAMP3, GPR17, GABRQ, UFSP2, MAGIX, MYL10, RPS12

Silenced gene: CNTNAP1
